Organism: Homo sapiens
Source: Enrichr library LINCS L1000 Chem Pert Consensus Sigs
Set type: genes differentially expressed after treatment with a drug or compound
Resource: https://maayanlab.cloud/sigcom-lincs/#/Download

Up-regulated or higher (247):
TRAF1, B4GALT5, CCL5, OPTN, ELOVL6, SLC43A3, NTRK2, EHD1, TMEM123, CFLAR, SVIL, BCL2A1, XAF1, LAMB3, CXCL13, LGALS3BP, AKR1B1, JUNB, IL4R, RHBDF2, TNFRSF25, TNFSF10, HLA-F, TM4SF1, PLAU,
LIF, PTGS2, IL6, DHCR7, CYP51A1, CXCL11, TARP, NOTCH2, CTSB, SQSTM1, RIN2, PTGES, TAPBP, LAMC2, NAV3, CCL19, ALOX15B, EIF5A, VCAM1, CFB, TNFRSF9, MX1, TCIM, WT1, SLC2A6,
TFRC, PRKCA, PMEPA1, G3BP1, PUS7, TRIM14, PHLDA2, BHLHE41, TNFAIP6, TNFAIP2, CSF1, SORD, OAS3, NLRP2, FTH1, CXCL9, DUSP5, SRGN, PDLIM4, CXCL10, ZFP36L1, CCL2, CCL20, EIF4G1, CNN3,
PLEK2, RFX5, INSIG1, CHI3L2, PHLDA1, ODC1, ZC3H12A, MAMLD1, MSLN, NKX3-1, KLK2, C3, DRAM1, PTX3, KRT7, TGM2, PSMB8, NRIP1, IL27RA, SLC39A8, NFKB2, STAP2, MARCKS, PRSS21, IRF1,
RFTN1, OAS2, FOSL1, ISG15, COL16A1, CYP27B1, SPHK1, ICAM1, FAM171A1, PLAUR, PARP12, GSAP, RBMS1, IFIT3, SOAT1, IFI44, ADAMDEC1, LSS, IL32, SPIB, CXCL2, EMP3, NFKB1, IFIT5, ITGAV,
SOCS1, MICALL2, FADS2, HMGCS1, CXCL6, NMI, IKBKE, LGALS1, ITK, CHIT1, TAP1, CHI3L1, TNFAIP3, NFKBIA, PIK3CD, PSMB9, TFPI2, HERC5, MMP7, MCL1, C1R, ARPC1B, RNF19B, LTB, LTF,
RBM38, BCL3, SDC4, NFE2L3, CXCL1, AXL, CD9, GBP1, IL15RA, UXS1, SFRP4, ROBO1, GRWD1, LRIG1, DDX60, SRD5A1, SOX9, SNAP25, PEA15, CD40, PLAT, C1S, FXYD5, FDPS, RSAD2,
CXCL8, PIP, MSMB, PDGFC, CXCL3, ZBED2, CD38, ITGA6, TRAF3, SERPINE2, NAMPT, CHST15, IFI44L, PDE4B, EBI3, BIRC3, GALNT7, CYP1B1, SOD2, ALCAM, CD83, TMEM158, SCD, CXCL5, CSF2,
BST2, NPL, IL1B, IFI27, IFIT1, CTSS, THBS1, VEGFC, TYMP, EFHD2, TCIRG1, KRT17, CD59, DSE, RELB, WTAP, BMP2, ACP5, GMPR, ABCC4, ARNT2, LIPG, DOCK4, MMP9, TNIP1,
OGN, CX3CL1, BIRC2, IL1A, SQLE, MYBPC1, IFNGR2, IL7R, IL2RG, ANPEP, S100A2, TNFRSF10B, NEFH, CSF2RB, NBL1, MICAL2, TNS3, FNDC3B, IFIH1, SLC39A14, IDI1, DOCK10

Down-regulated or lower (244):
A2M ABCA8 ACAA2 ACKR3 ACTA2 ACTG2 ADGRF5 ADH1B ADM AGR2 AKR1B10 AKR1C1 AKR1C2 AKR1C3 ALDH1A1 ALDH6A1 ALDOB AMZ2 ANGPTL2 AQP1 AQP3 ARG1 ASPN ASRGL1 ASS1
ATP5MC2 ATP5MG ATP5PD BAG3 BEX1 BLNK CA12 CA2 CAMK2N1 CAMLG CARHSP1 CCNB1IP1 CD36 CD93 CEACAM5 CFD CFDP1 CHAC1 CHN2 CHRDL1 CITED2 CLEC3B COL21A1 COL3A1 COX5A
COX5B COX7A1 COXFA4L2 CPE CPVL CRABP2 CRIP1 CRYAB CRYL1 CXADR CXCL14 CYFIP2 DDIT3 DEFB1 DNAJB2 DNAJB4 ECM1 EFHD1 ELOB EML1 ENPEP ENPP4 EPCAM EPS8 ESD
ETFB F13A1 FABP4 FAXDC2 FCGRT FGF13 FGF9 FGFR3 FGG FHL1 FKBP1B FLG FLRT3 FOLR2 GABARAPL1 GNAS GPC3 GPC4 GPER1 GPR37 GPX3 GRB14 GSE1 GSTA1 GSTA4
GSTM3 GSTT1 GULP1 HAL HDDC2 HEBP2 HEPH HGF HOPX HSD17B2 HSPA2 ID2 IDH2 IGBP1 IGFBP5 IMPA2 INHBB INSR KHDRBS3 KLF4 KLK5 KRT1 KRT10 KRT23 LDB2
LETMD1 LGALS4 LIN7A LMBRD1 LMO2 LYVE1 LYZ MAOA MAP2K6 MFAP3L MFAP5 MGP MPC1 MS4A4A MS4A6A MSRB1 MUC2 MUC5AC NDN NDUFB4 NEBL NHERF1 NOP53 NOTCH3 NPTX2
NQO2 NRN1 NSA2 OARD1 OLFML3 PBLD PELI2 PERP PFDN5 PHIP PIGP PIK3C2B PLAAT3 PLCG2 PLN PLPPR4 POLR1D POSTN PPIC PPL PPP1R3C PROM1 RAB25 RBP4 RCAN1
RCAN2 RECK REEP1 REG1A RGCC RGS5 RMND1 RNASE1 RNASE6 RNF128 RPS25 RPS4Y1 S100A14 S100A7 S100A8 S100A9 S100P SALL2 SASH1 SCG2 SCGB2A1 SCNN1A SDC2 SELENOP SELENOW
SERPINB1 SERPINB3 SERPINB4 SERPINB5 SESN1 SFTPC SLC16A6 SLC1A1 SLC25A6 SLC38A2 SLC3A1 SLC6A14 SMPDL3A SORBS1 SOSTDC1 SPARCL1 SPINK1 SPINK2 SRPX SSBP2 SYT17 THBD THBS2 TIMM9 TMEM45A
TMEM47 TMSB15A TMT1A TOB1 TOX3 TP53 TPD52L1 TPPP3 TSC22D3 TSPAN12 TSPAN13 TUBA1A TUBB2A TXNIP TYRP1 ZDHHC11 ZIC1 ZNF165 ZNF83

Set: Birinapant
